Organism: Homo sapiens
Source: Enrichr library LINCS L1000 Chem Pert
Set type: genes differentially expressed after treatment with a drug or compound
Resource: https://clue.io/

Up-regulated or higher (49):
EI24, CYP51A1, NRF1, RFPL2, RARB, ITGA5, PMPCA, NALF2, RFX1, PLXNA1, PNLIPRP2, PPARG, ARHGAP35, C5, LITAF, ZNF839, HDC, DECR2, CEP76, SLC30A10, ITGB3, PMP22, EPS8, NR0B1, ADH5,
ITGBL1, GOLGA2, RNASEH2A, BMP3, ST3GAL6, NR2F6, CCND2, NPBWR2, HTR3A, CD55, BAP1, DICER1, PLK1, EPOR, HSP90B1, HNRNPL, NR0B2, EDA, ADCY2, IGHM, CRTC1, CHRNA9, ITPR1, PIP4K2A

Down-regulated or lower (17):
ACAD8 ALDOA ALX3 AMDHD2 ASGR1 BMAL1 BZW1 C2CD2 CLEC1B DMTF1 DSN1 EIF4E2 ENOPH1 FEZ2 HROB NGRN RPN1

Gene list: CPC007 A375 6H-ncgc00188740-01-10.0
